Organism: Homo sapiens
Source: Enrichr library HDSigDB Human 2021
Set type: gene signatures collected for Huntington's disease research
Resource: https://www.hdinhd.org/

Genes (714):
ABCB10, ABCD2, ACER2, ACIN1, ACKR5, ACVR1C, ADAMTS1, ADAMTS4, ADARB1, ADARB2, ADAT2, ADGRA2, ADGRG2, ADGRL3, ADI1, AEBP1, AHI1, AKR1C1, AKR1C2, AKR1C3, AKR1C4, AKTIP, ALDH16A1, ALDH1A2, ALDH2,
ALDH7A1, ALS2, AMACR, AMY1A, AMY1B, AMY1C, AMY2A, AMY2B, ANK3, ANKDD1B, ANKRD11, ANKRD12, ANXA3, AP1AR, AP1S3, AP4M1, APOA2, APOC1, APOD, ARF5, ARHGAP11A, ARHGAP15, ARHGAP29, ARHGAP31, ARHGAP36,
ARID4B, ARSK, ART3, ASGR1, ASPNAT, ATG4A, ATP10D, ATP1A2, ATP2C1, ATPSCKMT, ATXN2, B3GALT1, B9D1, BACE1, BACH2, BAIAP3, BAZ2B, BBS7, BCAT2, BDH1, BEX4, BFSP2, BLOC1S6, BMP5, BMP6,
BMP7, BPNT1, BRD8, BRIX1, BTG2, BZW2, C1GALT1, C2, CABCOCO1, CACNA1D, CALHM5, CALML4, CALR3, CAPN5, CAPS2, CASP12, CAST, CATSPERE, CAV2, CAVIN1, CCDC127, CCDC25, CCDC71L, CCL25, CCL28,
CCN2, CCN3, CCNA2, CCNG2, CCNT2, CD164L2, CD33, CD59, CDH1, CDH10, CDH7, CDHR4, CDK12, CDK13, CELF6, CERS5, CFAP300, CHCHD3, CHD2, CIAPIN1, CIDEA, CLASP2, CLEC5A, CLMN, CLPTM1,
CMSS1, CNN2, CNTN2, COA8, COL19A1, COLEC12, COMMD7, COMT, COPS7B, COQ4, CORO2B, COX18, CP, CPLANE1, CPM, CPQ, CPSF4, CSF2RA, CSNK1G1, CTHRC1, CTXND1, CUEDC1, CUTALP, CWC22, CXCL13,
CXCL14, CYFIP1, CYP2F1, CYP2F2P, CYP2S1, DAGLB, DANCR, DBNDD2, DCAF15, DCLRE1C, DCPS, DCTN4, DCX, DDIT4L, DDR2, DEPDC7, DEPTOR, DGKE, DHDH, DMP1, DNAH1, DNAI1, DNAJC3, DNLZ, DSTN,
DUSP12, DUSP15, DUSP6, DVL2, DYNLL1, DYSF, EBF1, EBF2, EDIL3, EFEMP1, EIF2S2, EIF2S3, EIF2S3B, EIF5A2, ELMO1, ELOVL7, EMB, ENKUR, ENPP1, ENY2, EPB41L1, EPB41L2, EPB41L4B, EPHX1, EPS8L1,
EQTN, ERO1B, ESCO1, ETNK1, ETNPPL, ETV5, EXD1, EXTL2, FABP7, FAM107A, FAM227B, FAM241A, FAM32A, FASTKD3, FBLN1, FBXL6, FBXO44, FCRL2, FGF11, FGL2, FHIP2A, FIRRE, FKRP, FLNB, FLYWCH2,
FMN1, FMOD, FN1, FOXC1, FOXC2, FOXD1, FOXO3, FRZB, FTL, FXYD5, FZD6, G3BP2, GABRG3, GAK, GALNT12, GALNT6, GALNT9, GATM, GBP1, GBP2, GBP3, GCN1, GDPD3, GJB2, GJB6,
GNAS, GNL2, GOLM2, GPATCH11, GPC6, GPKOW, GPR137B, GPR149, GPR22, GPX3, GREB1, GRIK1, GRIN2A, GRIP1, GUCY1A1, H2AC4, H2AC8, H2BC11, H2BC5, H4C1, H4C11, H4C12, H4C13, H4C14, H4C15,
H4C16, H4C2, H4C3, H4C4, H4C5, H4C6, H4C8, H4C9, HARS1, HDDC3, HECW1, HELQ, HERC6, HFE, HOMER2, HPCA, HPGD, HSPA1A, HSPA1B, HSPB1, HTATIP2, HTR4, IBTK, ID2, IER5,
IFIH1, IFTAP, IGF1R, IGFBP2, IGFBP3, IGFBP4, IGFBP6, IL15, IL33R, INO80E, INTS8, INVS, IRAG1, IRF3, IRGM, ISLR, ISOC1, ITPKB, ITPRIPL2, IVD, JMJD7, JMJD7-PLA2G4B, JPH3, KCNA1, KCNG4,
KCNJ13, KCNJ3, KCNJ9, KCTD14, KIF5B, KIRREL3, KMT2C, KNOP1, KPTN, KRABD5, KRT12, LCOR, LIMA1, LOX, LPCAT1, LPCAT2, LPIN1, LRRC49, LRRC4C, LSM12, LTBP3, LY86, LYNX1, LYNX1-SLURP2, LYPLAL1,
MACO1, MAGI1, MAP10, MAP2, MAP3K7, MAP6, MAPDA, MAPK4, MARCHF7, MAST2, MAST4, MATN2, MBP, MCAM, MCM8, MED1, MED29, MEDAG, MEF2A, MEF2C, MEG3, MEG8, MEIG1, MEIS2, METAP2,
METTL8, MGP, MICOS10-NBL1, MINDY2, MIR9-2HG, MMP16, MPZL2, MRC2, MRPL3, MSN, MT3, MTDH, MTREX, MTRR, MTSS1, MTTP, MTX3, MYL2, MYO6, MYO7A, MYO9B, MYOC, MYOF, MYT1L, N4BP1,
NAV1, NBL1, NDUFA12, NEDD4L, NFIA, NGB, NHSL1, NIPBL, NKD1, NKTR, NLE1, NOC4L, NOL11, NOL4, NOP58, NORAD, NOS1, NOSIP, NPAS3, NPR3, NRF1, NRTN, NSF, NTN4, NTRK2,
NTS, NUDT19, NUP62, OASL2P, OBI1, OGN, OLFML1, OLFML2A, OLFML3, OPA3, OVGP1, P2RX7, PABPN1, PAFAH1B3, PAIP1, PAM, PANTR1, PARP3, PAWR, PBX1, PCOLCE, PDGFD, PDIA3, PDZD2, PEBP1,
PER1, PERP, PEX12, PEX19, PF4, PF4V1, PGAP2, PGM2L1, PHACTR2, PHTF1, PIGBOS1, PISD, PLA2G4B, PLA2G4E, PLIN3, PLPPR1, PLVAP, PLXDC1, PLXNA3, PNCK, PNISR, PNMA8B, PPIL3, PPIP5K1, PPP1R15A,
PPP5C, PPWD1, PRDX2, PRG4, PRMT3, PRPF38A, PRR18, PRSS41, PRXL2C, PSIP1, PTGDS, PTOV1, PTTG1, PTTG2, PTTG3P, PUS7, PXDN, PYCARD, QRSL1, RAB37, RAB3IL1, RAB6A, RAB6C, RAB6D, RAB8A,
RABGAP1, RAMAC, RAMACL, RANBP3L, RAPGEF3, RAPGEF4, RAPGEF6, RASD2, RASGRP1, RASSF2, RBM28, RBM39, RBM45, RBP1, RBP4, RCCD1, RCN2, RCN3, RDH13, REC114, RESF1, RGS5, RIOK3, RLF, RMND1,
RNF166, RNPC3, RO60, RPAP1, RPAP2, RPL17, RPS3, RSAD2, RSPO3, RWDD3, S100A11, SASS6, SAXO2, SC5D, SCFD1, SCN4B, SCN8A, SCN9A, SDC4, SDHA, SEMA3G, SEMA6D, SEMA7A, SEPTIN3, SERINC3,
SERPIND1, SERPING1, SERPINH1, SFI1, SFRP1, SGSM2, SHC3, SHOC2, SHROOM3, SIGLEC6, SIRT4, SKP2, SLC11A2, SLC13A4, SLC15A2, SLC20A1, SLC22A15, SLC22A2, SLC22A8, SLC25A10, SLC25A51, SLC25A52, SLC26A7, SLC30A10, SLC35A5,
SLC47A1, SLC47A2, SLC48A1, SLC60A1, SLC6A13, SLC6A17, SLC9A2, SLF1, SLFN5, SLTM, SMAGP, SNAPC3, SNHG11, SNRPN, SNURF, SNX30, SNX5, SOD3, SOWAHB, SOX11, SOX13, SP1, SPIRE1, SPOCK1, SPP1,
SPRING1, SPTLC1, SPTSSB, SRD5A3, SRSF11, SSR1, STARD3NL, STRIP2, SUB1, SUCLG2, SUGCT, SULT2B1, SUMF2, SV2B, SYCP3, SYPL1, SYT4, TASOR2, TBC1D4, TBL1XR1, TBX15, TBX18, TCIM, TESC, TFAP2B,
THBD, THOC1, THSD4, THUMPD1, TIA1, TIMMDC1, TLCD4, TM2D2, TMCO6, TMEM107, TMEM117, TMEM126B, TMEM175, TMEM204, TMEM25, TMEM267, TMEM87A, TMEM88, TMOD2, TNNT1, TNRC18, TP53BP1, TPBG, TPM2, TPMT,
TRAF6, TRAPPC6A, TRIM34, TRMT13, TRPS1, TRUB2, TSC22D1, TSPAN8, TTC28, TTC3, TTLL3, TUBB6, TUBGCP5, TUSC1, TWF1, TXLNB, UAP1, UBA6, UBB, UBC, UBE3A, UGGT2, USF1, USP38, VEGFC,
VPS33A, VSTM4, VWA5B2, WDSUB1, YWHAZ, ZBTB18, ZC3H11A, ZC3H11B, ZC3H13, ZC3H4, ZCCHC3, ZFP14, ZFR, ZKSCAN8, ZMYND8, ZNF107, ZNF208, ZNF23, ZNF235, ZNF266, ZNF286A, ZNF286B, ZNF367, ZNF419, ZNF420,
ZNF45, ZNF493, ZNF561, ZNF562, ZNF600, ZNF704, ZNF729, ZNF773, ZNF846, ZNF880, ZNF91, ZNF99, ZSCAN29, ZYG11B

Gene set: Expression In Mesencephalon Of 12 Mon Ataxin-2 KO Spinocerebellar Ataxia 2 Mice GSE55177
Study: GSE55177
